Organism: Homo sapiens
Source: Enrichr library RNAseq Automatic GEO Signatures Human
Set type: genes differentially expressed between conditions of a GEO RNA-seq study

Up-regulated or higher (250):
AC125232.1 ACTR3 ACVR1 ADGRG5 ALG6 ANK2 ANKRD35 AQP3 ARG2 ARIH2 ASB9 ATAD5 ATP2A2 ATP6V0A1 ATP7A BARD1 BMP2 BRIP1 C12orf75 C5orf22 CABLES2 CAMK2D CASP2 CCND2 CCNI2
CCR1 CCR2 CCR3 CCR5 CCR9 CD38 CDC20B CDKN1A CEP128 CERKL CHD8 CIP2A CKAP2L CKLF CLEC16A CLEC9A CLIC6 CLSPN COMMD3-BMI1 CORO2A CPVL CTD-2192J16.17 CTLA4 CWC22 CYTIP
DCK DCP2 DIAPH1 DNAH1 DNAJB11 DPF3 DROSHA E2F2 ECI2 EFNB2 EIF1AY EIF3CL ELMO1 EPAS1 ERGIC2 ERMP1 ESCO2 ETS1 ETV1 FAM111B FAM3C2P FBXO5 FCMR FICD FMR1
FRMD4B FUBP1 FYB1 FZD4 GABPB1 GALNT10 GGA2 GOLT1B GPR55 HCFC2 HIP1 HMGB1P10 HMGN5 HNRNPA1P7 HNRNPA3P12 HPGD HYCC2 IKZF2 IKZF3 IL10 IL22 IL24 IL26 IL2RA IL9
ILDR2 IMPA1 ITGA4 ITPRIPL1 JMJD1C KBTBD11 KCNA2 KCTD20 KDELR2 KIAA0040 KIF11 KIF13B KIF20B KIF3A KIF3B KLRD1 KNL1 KNTC1 LAMC1 LAMP2 LGMN LIN7A LNPK LUC7L2 MAMLD1
MAP1A MAP2K6 MAP3K5 MAP4K3 MAPKAPK2 MCC MED1 MGAT5 MICAL2 MIER3 MPHOSPH9 MROH8 MTM1 MTMR1 MYO1B MYO5A NCAPH NDC80 NECAP1 NET1 NPTX1 NRBF2 NUCB2 OSTF1 OTUD4
P4HA1 PAK3 PAQR3 PARD6G PDE4DIP PDS5B PELI1 PHKA1 PICALM PIK3R6 PLS1 POFUT1 PRIM2 PRKCE PSD3 PSMC1P1 PSMD11 PTCH1 PTGES3P1 PTGIS RAB27A RAB5IF RAD51 RADX RAPGEF5
RBL1 RBM17 RBM48 RETREG1 RGPD4 RNF121 RNF213 RP11-298I3.5 RP11-449H3.3 RP11-745O10.4 RP3-403A15.5 RPL9P7 RRM1 RUNX2 RYR1 SAMD9L SCN2A SCUBE1 SETBP1 SFMBT1 SFMBT2 SGCB SGK1 SHC4 SHCBP1
SLA SLAMF1 SLC12A2 SLC12A8 SLC16A6 SLC16A7 SLC25A20 SLC26A2 SLC27A2 SLC35F6 SLC7A11 SLF1 SLK SMC2 SMC4 SMC5 SMCHD1 SNX18 SPATS2 SPECC1L-ADORA2A SRBD1 SRP68 STIL STRIP2 STT3B
SUZ12 SYCE2 TAX1BP1 TBC1D2B TCF4 TENT5C TET1 TNIP3 TOR1A TPD52 TPMT TRIB1 TRMT2B TXNDC11 UBASH3B UCHL1 UGP2 USP37 USP48 VDAC3 WASHC5 ZFP91-CNTF ZNRF1 ZUP1 ZWINT

Down-regulated or lower (250):
ABHD17A, AC010970.2, AC245100.1, ADGRF3, ADGRL2, ADORA3, AFF3, AGAP4, AHRR, AHSA2P, ALDH18A1, ALKBH7, AMPH, ANKRD13C-DT, ANPEP, ARHGAP29, ARRDC1, ASAP1, ATAT1, ATG14, ATM, ATP1A4, ATP6V1G2-DDX39B, ATP7B, B4GAT1,
BASP1, BATF, BCKDHB, BCL7C, BHLHE22, BSCL2, BTD, C1orf162, C1QTNF6, C8orf44-SGK3, C8orf82, CASQ1, CCDC28B, CD44, CD74, CD83, CFAP57, CHST7, CICP27, CLDN15, CLGN, CNTF, COA5, COL9A2, COLQ,
CPPED1, CTSF, CXCL10, CYP1B1, CYP7B1, DENND5A, DMPK, DOCK6, DPP7, DYRK2, EEF1B2P6, EEIG1, EGLN3, EGR1, EMILIN2, ENPP1, ENPP3, FAM117B, FBRS, FBXL6, FDXR, FEZ1, FLOT1, FNBP1L, FOXP4,
FSTL4, FUZ, GAPT, GDF11, GEMIN8, GLI4, GLUL, GNB5, GOLGA6L4, GPR137, GPR155, GPX4, GRAP, GRINA, GSTO2, H2AJ, H2AZ2, H2BC12L, HACL1, HAGHL, HCN3, HDDC3, HLA-A, HLA-DMA, HLA-DMB,
HLA-DPA1, HLA-DQA1, HLA-DRA, HOMER3, HPS1, HSPD1P11, ID2, IFIT2, IFITM1, IFT57, IFT70A, IL11RA, INPP5F, IRAK3, IRF5, ITGA1, ITGA5, KDM4B, KIF13A, KIT, KRT1, KRT7, LACTB, LEF1, LENG8,
LFNG, LMNA, LRFN4, LRRC8D, LTB, MAGI2, MAP4, MARCHF1, MCUB, MEIG1, MELTF, MEST, MGAT4A, MGAT4B, MPG, MS4A6A, MT1E, MT2A, MTURN, MUC1, MXD4, MZT2B, NCK2, NEK11, NFE2L3,
NFKB1, NFKB2, NKX3-1, NPIPB3, NT5E, NTRK1, OTULINL, PACS1, PACSIN3, PAQR8, PARP8, PDE3A, PIGV, PITPNC1, PLAGL1, PLEKHA1, PLEKHO1, PLN, POU2F2, PSD, PSME2P2, PSTPIP2, PTK2, PTMS, PTP4A3,
QTGAL, RAB32, RBCK1, RELB, RIMBP3C, RIPOR1, RP1-130H16.18, RP11-206L10.2, RP11-475C16.1, RP11-544M22.13, RP11-613M10.8, RP11-632K20.7, RP11-697E2.6, RP11-762I7.5, RP3-382I10.7, RPL21P120, RPL23AP42, RPS2P46, SCRN2, SDHAP2, SEC31B, SERPINB6, SGPP2, SLC22A23, SLC2A6,
SLC37A1, SLC8A1, SNTB1, SNX30, SOWAHD, SPATA2L, SPEF2, SPPL2B, SPRN, ST8SIA1, STAT6, TAX1BP3, TBC1D9, TCEA1P2, TCF7, TENT5A, TGIF2-RAB5IF, TLE4, TLR5, TMEM204, TMUB2, TNFRSF10B, TNFRSF25, TNFSF14, TNFSF4,
TNIP1, TNK2, TRABD, TRAF4, TRIM22, TSACC, TTC32, TTC39C, TTYH2, TUBB2B, UBTD1, UQCRHL, USP46, USP53, UST, VCAN, VIPR2, WDR13, WNT5B, WWC3, ZBTB47, ZC3H12A, ZFP36L1, ZNF358, ZRSR2P1

Set: Innate Lymphoid Group Retinoic GSE110278 1
Study: GSE110278
